Gene list: CPC014 ASC 24H-s1053-10.0
Species: Homo sapiens
Database: Enrichr library LINCS L1000 Chem Pert
Set type: genes differentially expressed after treatment with a drug or compound
Resource: https://clue.io/

Up-regulated or higher (82):
- CCR1 (C-C motif chemokine receptor 1)
- PTK2B (protein tyrosine kinase 2 beta)
- CALU (calumenin)
- DNPH1 (2'-deoxynucleoside 5'-phosphate N-hydrolase 1)
- EXOG (exo/endonuclease G)
- ACVR1B (activin A receptor type 1B)
- COPS7B (COP9 signalosome subunit 7B)
- ABI2 (abl interactor 2)
- ANK1 (ankyrin 1)
- APAF1 (apoptotic peptidase activating factor 1)
- CADM4 (cell adhesion molecule 4)
- LDB3 (LIM domain binding 3)
- PTPN12 (protein tyrosine phosphatase non-receptor type 12)
- CACTIN (cactin, spliceosome C complex subunit)
- ATXN2L (ataxin 2 like)
- ITIH4 (inter-alpha-trypsin inhibitor heavy chain 4)
- DPY19L2P2 (DPY19L2 pseudogene 2)
- TLR5 (toll like receptor 5)
- APOE (apolipoprotein E)
- ARHGAP11A (Rho GTPase activating protein 11A)
- DDR1 (discoidin domain receptor tyrosine kinase 1)
- CRYGC (crystallin gamma C)
- CEP290 (centrosomal protein 290)
- GAPVD1 (GTPase activating protein and VPS9 domains 1)
- PLEKHH3 (pleckstrin homology, MyTH4 and FERM domain containing H3)
- LPAR2 (lysophosphatidic acid receptor 2)
- CACNA1I (calcium voltage-gated channel subunit alpha1 I)
- GRIN1 (glutamate ionotropic receptor NMDA type subunit 1)
- ERAP1 (endoplasmic reticulum aminopeptidase 1)
- CLPTM1 (CLPTM1 regulator of GABA type A receptor forward trafficking)
- DAG1 (dystroglycan 1)
- LDLRAP1 (low density lipoprotein receptor adaptor protein 1)
- LMF2 (lipase maturation factor 2)
- KAT8 (lysine acetyltransferase 8)
- HUNK (hormonally up-regulated Neu-associated kinase)
- PROS1 (protein S)
- ATXN1 (ataxin 1)
- GNAI3 (G protein subunit alpha i3)
- MIF (macrophage migration inhibitory factor)
- CORO1A (coronin 1A)
- IDH2 (isocitrate dehydrogenase (NADP(+)) 2)
- ITCH (itchy E3 ubiquitin protein ligase)
- COPS8 (COP9 signalosome subunit 8)
- LRRC41 (leucine rich repeat containing 41)
- TFCP2 (transcription factor CP2)
- FTSJ1 (FtsJ RNA 2'-O-methyltransferase 1)
- CACNA1F (calcium voltage-gated channel subunit alpha1 F)
- HADHA (hydroxyacyl-CoA dehydrogenase trifunctional multienzyme complex subunit alpha)
- NOX4 (NADPH oxidase 4)
- NQO2 (N-ribosyldihydronicotinamide:quinone dehydrogenase 2)
- COCH (cochlin)
- LHFPL6 (LHFPL tetraspan subfamily member 6)
- CLCNKB (chloride voltage-gated channel Kb)
- IMPG1 (interphotoreceptor matrix proteoglycan 1)
- GCLC (glutamate-cysteine ligase catalytic subunit)
- ALMS1 (ALMS1 centrosome and basal body associated protein)
- MEST (mesoderm specific transcript)
- ASMTL (acetylserotonin O-methyltransferase like)
- ASS1 (argininosuccinate synthase 1)
- KNOP1 (lysine rich nucleolar protein 1)
- ARSD (arylsulfatase D)
- PPP6R1 (protein phosphatase 6 regulatory subunit 1)
- ITGA8 (integrin subunit alpha 8)
- TDRD3 (tudor domain containing 3)
- PIGF (phosphatidylinositol glycan anchor biosynthesis class F)
- HCG4B (HLA complex group 4B)
- ARHGAP33 (Rho GTPase activating protein 33)
- IGF1R (insulin like growth factor 1 receptor)
- CARMIL1 (capping protein regulator and myosin 1 linker 1)
- FERMT2 (FERM domain containing kindlin 2)
- CRYGB (crystallin gamma B)
- DDX27 (DEAD-box helicase 27)
- PRKCI (protein kinase C iota)
- GOSR1 (golgi SNAP receptor complex member 1)
- IQGAP1 (IQ motif containing GTPase activating protein 1)
- NOX5 (NADPH oxidase 5)
- LEPR (leptin receptor)
- ADCY9 (adenylate cyclase 9)
- INAVA (innate immunity activator)
- DEFB1 (defensin beta 1)
- ALPG (alkaline phosphatase, germ cell)
- LHX1 (LIM homeobox 1)

Down-regulated or lower (68):
FKBP1A, ANK2, SH3BP5, GJB5, CCDC81, BAD, NRF1, RFX5, PDE4DIP, PSTPIP1, BAMBI, HPCAL4, ALDOAP2, WSB1, GATA4, NRIP1, CLINT1, GAS8-AS1, IL1A, ELK4, PIK3C2B, GIPC1, RITA1, BTBD3, RPL39L,
CARD10, APRT, APOBEC3A, ALOX5AP, CDKN1A, H3C11, ASAP3, ATMIN, FOXG1, USP14, MYL9, NUP42, G3BP2, ZNF83, RAB27A, ASGR2, CDC14A, ZNF821, PTMA, BCR, TPM1, DNAJC6, TOP2A, HTR3A, PMM2,
KIF5B, RECK, PTGDR, PYY, ICAM3, CD27, ALDH6A1, BBS10, FGF14, MFSD1, EIF5B, NUS1P3, NPRL2, NALF2, TIMM17B, INF2, ATF4, HBS1L
